# BRD-K09991945_GSK-3 Inhibitor II_HA1E_24.0_h_10.0_um

Organism: Homo sapiens
Source: Harmonizome dataset LINCS L1000 CMAP Signatures of Differentially Expressed Genes for Small Molecules
Set type: small molecule perturbation
Association: gene-small molecule associations by differential expression of gene following small molecule perturbation
Measurement: gene expression by L1000 assay

Increased expression (80):
- ABLIM1 (actin binding LIM protein 1)
- ACSL3 (acyl-CoA synthetase long chain family member 3)
- ADIRF (adipogenesis regulatory factor)
- AK4 (adenylate kinase 4)
- ALB (albumin)
- ARHGDIB (Rho GDP dissociation inhibitor beta)
- ASNS (asparagine synthetase (glutamine-hydrolyzing))
- ASS1 (argininosuccinate synthase 1)
- AZGP1 (alpha-2-glycoprotein 1, zinc-binding)
- BIK (BCL2 interacting killer)
- BIRC3 (baculoviral IAP repeat containing 3)
- BPHL (biphenyl hydrolase like)
- C1orf54 (chromosome 1 open reading frame 54)
- CA2 (carbonic anhydrase 2)
- CALB1 (calbindin 1)
- CAMK2N1 (calcium/calmodulin dependent protein kinase II inhibitor 1)
- CCL2 (C-C motif chemokine ligand 2)
- CD24 (CD24 molecule)
- CD40 (CD40 molecule)
- CFLAR (CASP8 and FADD like apoptosis regulator)
- CPM (carboxypeptidase M)
- CRABP1 (cellular retinoic acid binding protein 1)
- DLK1 (delta like non-canonical Notch ligand 1)
- DNAJA3 (DnaJ heat shock protein family (Hsp40) member A3)
- EDN1 (endothelin 1)
- EGF (epidermal growth factor)
- EIF5A (eukaryotic translation initiation factor 5A)
- ENPP2 (ectonucleotide pyrophosphatase/phosphodiesterase 2)
- ENTPD1 (ectonucleoside triphosphate diphosphohydrolase 1)
- FGF1 (fibroblast growth factor 1)
- FGFR3 (fibroblast growth factor receptor 3)
- GBP1 (guanylate binding protein 1)
- GCH1 (GTP cyclohydrolase 1)
- GDF15 (growth differentiation factor 15)
- GPM6B (glycoprotein M6B)
- HBB (hemoglobin subunit beta)
- HILPDA (hypoxia inducible lipid droplet associated)
- HSD11B2 (hydroxysteroid 11-beta dehydrogenase 2)
- ICAM1 (intercellular adhesion molecule 1)
- IDO1 (indoleamine 2,3-dioxygenase 1)
- IGFBP2 (insulin like growth factor binding protein 2)
- IL32 (interleukin 32)
- LIMCH1 (LIM and calponin homology domains 1)
- LITAF (lipopolysaccharide induced TNF factor)
- MAPKAPK5 (MAPK activated protein kinase 5)
- MFAP5 (microfibril associated protein 5)
- MGLL (monoglyceride lipase)
- MME (membrane metalloendopeptidase)
- MMP12 (matrix metallopeptidase 12)
- MT1G (metallothionein 1G)
- MT1M (metallothionein 1M)
- MT1X (metallothionein 1X)
- PDLIM5 (PDZ and LIM domain 5)
- PDZD2 (PDZ domain containing 2)
- PELI1 (pellino E3 ubiquitin protein ligase 1)
- PHGDH (phosphoglycerate dehydrogenase)
- PLBD1 (phospholipase B domain containing 1)
- PODXL (podocalyxin like)
- PSAT1 (phosphoserine aminotransferase 1)
- PTPRZ1 (protein tyrosine phosphatase receptor type Z1)
- RAB11FIP1 (RAB11 family interacting protein 1)
- RAMP1 (receptor activity modifying protein 1)
- RASSF2 (Ras association domain family member 2)
- RGCC (regulator of cell cycle)
- RNASE1 (ribonuclease A family member 1, pancreatic)
- S100P (S100 calcium binding protein P)
- SCNN1A (sodium channel epithelial 1 subunit alpha)
- SHMT2 (serine hydroxymethyltransferase 2)
- SLC1A3 (solute carrier family 1 member 3)
- SLC1A4 (solute carrier family 1 member 4)
- SLC31A2 (solute carrier family 31 member 2)
- SLC39A8 (solute carrier family 39 member 8)
- SLC7A1 (solute carrier family 7 member 1)
- SYBU (syntabulin)
- TCIM (transcriptional and immune response regulator)
- TMEM176B (transmembrane protein 176B)
- TUBB2A (tubulin beta 2A class IIa)
- TUBB2B (tubulin beta 2B class IIb)
- UPP1 (uridine phosphorylase 1)
- WARS1 (tryptophanyl-tRNA synthetase 1)

Decreased expression (60):
- 1060P11.3
- ADAMTS1 (ADAM metallopeptidase with thrombospondin type 1 motif 1)
- ADGRA3 (adhesion G protein-coupled receptor A3)
- AKAP7 (A-kinase anchoring protein 7)
- AKR1C1 (aldo-keto reductase family 1 member C1)
- AKR1C3 (aldo-keto reductase family 1 member C3)
- ALDOA (aldolase, fructose-bisphosphate A)
- BEX1 (brain expressed X-linked 1)
- BST2 (bone marrow stromal cell antigen 2)
- CCNI (cyclin I)
- COL6A3 (collagen type VI alpha 3 chain)
- CSGALNACT1 (chondroitin sulfate N-acetylgalactosaminyltransferase 1)
- CTTN (cortactin)
- EFHC1 (EF-hand domain containing 1)
- FLRT3 (fibronectin leucine rich transmembrane protein 3)
- FUS (FUS DNA/RNA binding protein)
- GEM (GTP binding protein overexpressed in skeletal muscle)
- GNG11 (G protein subunit gamma 11)
- GPX3 (glutathione peroxidase 3)
- GUSBP11 (GUSB pseudogene 11)
- H2BC12 (H2B clustered histone 12)
- HMGN3 (high mobility group nucleosomal binding domain 3)
- HOXA5 (homeobox A5)
- HOXC6 (homeobox C6)
- HSD17B11 (hydroxysteroid 17-beta dehydrogenase 11)
- IGFBP6 (insulin like growth factor binding protein 6)
- IGLV2-23 (immunoglobulin lambda variable 2-23)
- ITPRID2 (ITPR interacting domain containing 2)
- JCHAIN (joining chain of multimeric IgA and IgM)
- JUN (Jun proto-oncogene, AP-1 transcription factor subunit)
- MAGED1 (MAGE family member D1)
- MARCKSL1 (MARCKS like 1)
- MICAL2 (microtubule associated monooxygenase, calponin and LIM domain containing 2)
- MRPL28 (mitochondrial ribosomal protein L28)
- MSRB2 (methionine sulfoxide reductase B2)
- NME4 (NME/NM23 nucleoside diphosphate kinase 4)
- NR2F2 (nuclear receptor subfamily 2 group F member 2)
- PCP4 (Purkinje cell protein 4)
- PFKP (phosphofructokinase, platelet)
- PPP3CA (protein phosphatase 3 catalytic subunit alpha)
- PRKCB (protein kinase C beta)
- PRSS2 (serine protease 2)
- QKI (QKI, KH domain containing RNA binding)
- RASA1 (RAS p21 protein activator 1)
- RPL37A (ribosomal protein L37a)
- RPS11 (ribosomal protein S11)
- SKAP2 (src kinase associated phosphoprotein 2)
- SLC6A15 (solute carrier family 6 member 15)
- SMYD3 (SET and MYND domain containing 3)
- SOX4 (SRY-box transcription factor 4)
- SOX9 (SRY-box transcription factor 9)
- SPARC (secreted protein acidic and cysteine rich)
- STUB1 (STIP1 homology and U-box containing protein 1)
- TENT5A (terminal nucleotidyltransferase 5A)
- TM4SF1 (transmembrane 4 L six family member 1)
- TSC22D1 (TSC22 domain family member 1)
- TUSC3 (tumor suppressor candidate 3)
- VWA5A (von Willebrand factor A domain containing 5A)
- YME1L1 (YME1 like 1 ATPase)
- ZMYND11 (zinc finger MYND-type containing 11)
